Gene list: Uty Trap Non-Reproductive Nucrna-Seq GSE147650 1
Species: Mus musculus
Database: Enrichr library RNAseq Automatic GEO Signatures Mouse
Study: GSE147650
Set type: genes differentially expressed between conditions of a GEO RNA-seq study

Up-regulated or higher (250):
1700010B08Rik, 1700020A23Rik, 1700028J19Rik, 1700029F12Rik, 2310002L09Rik, 4930447A16Rik, A730049H05Rik, Abca7, Acot9, Acta2, Adamts19, Adamts8, Adap1, Adat2, Adm, Aff3, Agbl2, AK010878, Aldh7a1, Ankra2, Ankrd6, Atp7a, BB114814, Bean1, Bhmt,
Bkgd, Bmal1, C2, C6, Cacna1h, Cacnb4, Ccdc34, Ccnjl, Cep112, Cfhr1, Cilp2, Cks2, Cntfr, Col4a6, Col9a2, Colec11, Cpap, Cripto, Crybg3, Cyp2d22, Cyren, Dapp1, Dcaf12l2, Dctn5, Ddx3y,
Dkk3, Dnaaf10, Dpcd, Egln3, Eif2s3y, Epcip, Eps8l2, Ergic1, Etnppl, Faap20, Fam167a, Fam184b, Fam81a, Fau, Fgf12, Fndc3a, Fosb, Fras1, Galk2, Gm10392, Gm10653, Gm11719, Gm12112, Gm13408, Gm13542,
Gm13831, Gm13928, Gm14098, Gm14494, Gm15459, Gm16331, Gm17072, Gm17271, Gm18448, Gm20939, Gm2606, Gm28437, Gm28551, Gm30280, Gm3145, Gm4017, Gm43110, Gm43302, Gm45140, Gm4654, Gm5051, Gm6238, Gm6254, Gm6505, Gm6963,
Gm7332, Gm7741, Gm8719, Gm8894, Gnb5, Gng10, Gpr162, Gpr17, Gpr18, Gprasp3, Grin2a, Grin2c, Gtf2ird1, Haus6, Ift46, Igf2bp2, Il18bp, Ildr2, Insyn2a, Itga1, Itgal, Kalrn, Kdm5d, Kif2a, Klf8,
Klra2, Lgals12, LHFP, Lima1, Liph, Luzp2, Ly96, Marveld1, Med28, Mgat3, Mns1, Mphosph6, Mrip-ps, Mybphl, Myl4, Myl7, N4bp2l1, Naa16, Nat8f4, Nck1, Nfil3, Nmral1, Nphs1, Nppa, Nrcam,
Nt5e, Nudt11, Nup205, Ogfrl1, Olfml3, Opn1sw, P3h2, Pacrg, Pacsin1, Parp3, Parp9, Parvb, Pcsk5, Phf19, Phf20, Phf24, Pira2, Plat, Plekha7, Pnoc, Podn, Polh, Poln, Pop1, Ppm1f,
Prkag2, Prr18, Prune1, Rab30, Rab4b, Rad54b, Rap2b, Rasgrp3, Rcbtb2, Rdh10, Rgcc, Rgs1, Rhox4d, RP23-389K5.5, RP23-453P1.2, Rpl10-ps6, Rpl14-ps1, Rpl15-ps2, Rps23, Rps27rt, Rps6-ps4, Rrp15, Rtp3, Rxfp1, Sbk3,
Sdf2l1, Sec61a1, Selenof, Selenom, Sfxn3, Sh3d19, Shisa2, Slc16a11, Slc18b1, Slc28a3, Slc35d2, Slit3, Sln, Snd1, Snrpa, Spc24, Sphkap, St3gal6, Stambp-ps1, Stxbp1, Taf9, Tceal9, Tedc1, Tenm2, Tex48,
Tmem80, Tmt1a2, Tnfaip8, Traf1, Trappc4, Txndc12, Uba52rt, Ube2v1, Uchl5, Uty, Vash1, Vdac3-ps1, Vkorc1, Vmn2r29, Blm, Wasl, Wbp1, Xlr4b, Yy2, Zan, Zfp300, Zfp9, Zfp987, Zfp993, Zp2

Down-regulated or lower (250):
1700024J04Rik, 4930519G04Rik, 4933427D14Rik, 4933427I04Rik, Abcc4, Acbd6, Acsbg2, Acsf2, Agpat2, AI464131, AI606181, Aire, Amd-ps3, Amd1, Armh4, Arr3, Arsa, Asxl3, AW209491, Axdnd1, B3gnt9, B930094E09Rik, BC048546, Bcl9l, Bhlhe40,
Bmpr1a, Btg2, Cacna1g, Cacnb1, Cacng3, Camsap3, Cd4, Cebpb, Cep95, Ces1d, Cfap43, Cnih2, Cnnm2, Cnnm3, Coq10b, Cpeb2, Cpsf4, Cryba2, Cx3cl1, Cxcl9, Cxcr5, Cyp4b1, D830030K20Rik, Dbp, Dgat2,
Dph1, Dusp1, Dyrk1b, Ebpl, Efnb3, Eif4a1, Elapor1, Elfn1, Ephb3, Erf, Fbxo17, Fkbp10, Foxn1, Fxyd7, Gar1, Garem1, Gclm, Gcm2, Gdf15, Glyctk, Gm10108, Gm10146, Gm10182, GM10720, Gm11517,
GM11518, Gm11969, Gm12435, Gm14122, Gm14325, Gm14411, Gm14903, Gm15495, Gm17082, Gm17971, Gm2004, Gm2026, Gm20518, Gm20946, Gm2735, GM28048, Gm3055, Gm3362, Gm37559, GM42641, GM43518, Gm4962, Gm6397, Gm6793, Gm7488,
Gm7507, Gm7541, Gm9522, Gm9797, H2al1a, H2al1e, H3c8, Hacl2, Hcn4, Helz2, Hspb7, Hspe1-ps3, Ifit1bl1, Ift122, Ikbkg, Il4i1, Insl3, Insm1, Irx2, Jph2, Kcna7, Kcnj1, Kcnn3, Lemd1, Lhx6,
Lmbr1l, Loxl4, Lsamp, Mad2l1bp, Mafk, Masp1, Matcap2, Mboat7, Mcrip2, Mettl24, Mfap1a, Midn, Mkks, Mks1, Mmd, Mmp24, Mpc1, Mroh8, Msra, Mst1, mt-Co2, Muc13, Mucl2, Nectin2, Nlrp9a,
Arc, Npas1, Nr2f6, Nr4a1, Nrg3, Nyap2, Obox8, Olfm2, Pcx, Pdp2, Per3, Pgpep1, Pigo, Pkd1l3, Pla2g12a, Plch2, Plekhh3, Polr1g, Potefam3b, Ppp1r13b, Ppp1r13l, Prkar1b, Ptprn, Rab11fip2, Rarres1,
Rbm38, Rexo5, Rhou, Rims1, Rnaseh1, Samd11, Scamp4, Scube1, Sema6c, Serpine1, Shisa3, Sik1, Slc1a2, Slc22a4, Slc26a9, Slc2a6, Slc33a2, Slc35f4, Slc44a2, Slc6a2, Slc6a8, Snap25, Sned1, Sorcs2, Sox1,
Sox10, Sox12, Sox30, Sphk2, Spr, Sprn, Sqstm1, Tada1, Taf4b, Taf5l, Tcap, Tcp10b, Them6, Ticam1, Tm7sf2, Tmem201, Tmem52b, Tnfsf13b, Tob2, Trdmt1, Trim63, Triobp, Tsfm, Tulp1, Uck1,
Usp2, Vamp2, Vmn1r-ps151, Wars2, Wdr49, Wee1, Wif1, Wipf3, Wrnip1, Xpo4, Zbtb10, Zbtb42, Zbtb43, Zbtb48, Zdhhc24, Zfp1002, Zfp268, Zfp346, Zfp51, Zfp655, Zfp707, Zfp965, Zscan21, Zscan25, Zswim4
